# CPC006 VCAP 6H-methylene blue-10.0

Organism: Homo sapiens
Source: Enrichr library LINCS L1000 Chem Pert
Set type: genes differentially expressed after treatment with a drug or compound
Resource: https://clue.io/

Up-regulated or higher (41):
ABI2 ABL1 ADIPOR1 ADRA1A ALPG BARX1 BTN3A3 CSTF2 DNAJC9 DUSP7 EPS8 FZD2 GINS2 GJB3 GLRX H4C3 HIGD1B HIGD2A HNF4G IL16 IL17RC INO80B IREB2 IVD KBTBD11
KCND3 KCNK5 KLK3 LAMA2 LHCGR LOC145678 NOX1 OR10J1 OSBPL7 QKI SASH3 STAMBP TRPM3 WFDC8 ZNF821 ZNF83

Down-regulated or lower (56):
CRHR2, ENPP1, COL18A1, EIF6, YJU2, ICAM3, ADAMTS2, COPB2, OXCT1, CAPRIN2, BABAM2, HAL, RETREG2, RAB31, ETF1, SEC61A2, UBE3B, BCLAF1, LPGAT1, STAT5B, NALF2, IFNA2, REEP5, PGRMC1, DNAH3,
IGFBP3, CDC14B, CYTH1, HS3ST1, SNTB2, PDE4DIP, NUCB2, ACOT7, CIAO3, CARHSP1, GSTM1, ADAMTS7, GPR65, UBE3C, LYN, KIF14, CACNA1I, BCR, SESN1, DENR, CLINT1, LYRM1, DCTN3, EXTL3, CD86,
CACNA2D1, SMNDC1, CROCC, CGREF1, DSCC1, CSGALNACT2
